# Prestwick-1085-3554

Organism: Homo sapiens
Source: Harmonizome dataset CMAP Signatures of Differentially Expressed Genes for Small Molecules
Set type: small molecule perturbation
Association: gene-small molecule associations by differential expression of gene following small molecule perturbation
Measurement: gene expression by microarray

Increased expression (100):
- CIZ1 (CDKN1A interacting zinc finger protein 1)
- ATP10B (ATPase phospholipid transporting 10B (putative))
- MCF2L (MCF.2 cell line derived transforming sequence like)
- ERCC2 (ERCC excision repair 2, TFIIH core complex helicase subunit)
- MYL4 (myosin light chain 4)
- SLC39A9 (solute carrier family 39 member 9)
- RAPGEF1 (Rap guanine nucleotide exchange factor 1)
- PODXL2 (podocalyxin like 2)
- LAPTM5 (lysosomal protein transmembrane 5)
- BIN1 (bridging integrator 1)
- MDM2 (MDM2 proto-oncogene)
- SLC16A5 (solute carrier family 16 member 5)
- ZNF639 (zinc finger protein 639)
- ROBO4 (roundabout guidance receptor 4)
- YIPF2 (Yip1 domain family member 2)
- FLOT1 (flotillin 1)
- GSTA3 (glutathione S-transferase alpha 3)
- IL1RN (interleukin 1 receptor antagonist)
- PTCH1 (patched 1)
- SNCAIP (synuclein alpha interacting protein)
- OCLM
- ARHGEF2 (Rho/Rac guanine nucleotide exchange factor 2)
- SPON1 (spondin 1)
- NAG18
- STK11 (serine/threonine kinase 11)
- NR4A2 (nuclear receptor subfamily 4 group A member 2)
- EFNA3 (ephrin A3)
- ST3GAL6 (ST3 beta-galactoside alpha-2,3-sialyltransferase 6)
- PTGDS (prostaglandin D2 synthase)
- EXTL1 (exostosin like glycosyltransferase 1)
- GAD1 (glutamate decarboxylase 1)
- ZFP36L1 (ZFP36 like 1 zinc finger CCCH-type)
- S100A9 (S100 calcium binding protein A9)
- ZNF3 (zinc finger protein 3)
- APC (APC regulator of Wnt signaling pathway)
- TMEM53 (transmembrane protein 53)
- GABRA2 (gamma-aminobutyric acid type A receptor subunit alpha2)
- PLCB1 (phospholipase C beta 1)
- SLC11A1 (solute carrier family 11 member 1)
- UBXN1 (UBX domain protein 1)
- GAP43 (growth associated protein 43)
- AMACR (alpha-methylacyl-CoA racemase)
- BLTP1 (bridge-like lipid transfer protein family member 1)
- WAPL (WAPL cohesin release factor)
- CNTN5 (contactin 5)
- MAN1C1 (mannosidase alpha class 1C member 1)
- TAS2R10 (taste 2 receptor member 10)
- PCDH12 (protocadherin 12)
- IL22 (interleukin 22)
- RGS12 (regulator of G protein signaling 12)
- OPCML (opioid binding protein/cell adhesion molecule like)
- SPACA9 (sperm acrosome associated 9)
- TFEB (transcription factor EB)
- FAABTP (fatty acid amide binding transmembrane protein)
- REPS1 (RALBP1 associated Eps domain containing 1)
- LLGL1 (LLGL scribble cell polarity complex component 1)
- HTR3B (5-hydroxytryptamine receptor 3B)
- SIGLEC6 (sialic acid binding Ig like lectin 6)
- TLE2 (TLE family member 2, transcriptional corepressor)
- DNAJC4 (DnaJ heat shock protein family (Hsp40) member C4)
- AFAP1 (actin filament associated protein 1)
- PARP8 (poly(ADP-ribose) polymerase family member 8)
- GJA8 (gap junction protein alpha 8)
- CFHR4 (complement factor H related 4)
- TSPAN12 (tetraspanin 12)
- DYSF (dysferlin)
- HSD11B2 (hydroxysteroid 11-beta dehydrogenase 2)
- MAOA (monoamine oxidase A)
- TUBB2B (tubulin beta 2B class IIb)
- CYLC2 (cylicin 2)
- CCDC57 (coiled-coil domain containing 57)
- AJAP1 (adherens junctions associated protein 1)
- ZFP36L2 (ZFP36 like 2 zinc finger CCCH-type)
- SLC6A6 (solute carrier family 6 member 6)
- MMP25 (matrix metallopeptidase 25)
- CEACAM1 (CEA cell adhesion molecule 1)
- PPP2R5B (protein phosphatase 2 regulatory subunit B'beta)
- XAF1 (XIAP associated factor 1)
- DRD1 (dopamine receptor D1)
- TAC3 (tachykinin precursor 3)
- LFNG (LFNG O-fucosylpeptide 3-beta-N-acetylglucosaminyltransferase)
- SPOCK3 (SPARC (osteonectin), cwcv and kazal like domains proteoglycan 3)
- LAMA2 (laminin subunit alpha 2)
- NF1 (neurofibromin 1)
- GPR161 (G protein-coupled receptor 161)
- FGFR1 (fibroblast growth factor receptor 1)
- KRT83 (keratin 83)
- CD6 (CD6 molecule)
- MAST2 (microtubule associated serine/threonine kinase 2)
- FSTL1 (follistatin like 1)
- CASP10 (caspase 10)
- ITGB8 (integrin subunit beta 8)
- OAS2 (2'-5'-oligoadenylate synthetase 2)
- CHRNA3 (cholinergic receptor nicotinic alpha 3 subunit)
- COL4A1 (collagen type IV alpha 1 chain)
- PKP1 (plakophilin 1)
- VPS9D1 (VPS9 domain containing 1)
- STAC (SH3 and cysteine rich domain)
- FOXN2 (forkhead box N2)
- CPLANE2 (ciliogenesis and planar polarity effector complex subunit 2)

Decreased expression (97):
- AAAS (aladin WD repeat nucleoporin)
- ABCA11P (ATP binding cassette subfamily A member 11, pseudogene)
- ABHD14A (abhydrolase domain containing 14A)
- ACADSB (acyl-CoA dehydrogenase short/branched chain)
- ACSF2 (acyl-CoA synthetase family member 2)
- AMPD2 (adenosine monophosphate deaminase 2)
- ANXA2P3 (annexin A2 pseudogene 3)
- AP4M1 (adaptor related protein complex 4 subunit mu 1)
- ASPHD1 (aspartate beta-hydroxylase domain containing 1)
- ATP8B2 (ATPase phospholipid transporting 8B2)
- BAHCC1 (BAH domain and coiled-coil containing 1)
- BAP1 (BRCA1 associated deubiquitinase 1)
- BBC3 (BCL2 binding component 3)
- C1orf115 (chromosome 1 open reading frame 115)
- C5 (complement C5)
- C6orf47 (chromosome 6 open reading frame 47)
- CAPG (capping actin protein, gelsolin like)
- CBX7 (chromobox 7)
- CDK5RAP2 (CDK5 regulatory subunit associated protein 2)
- CENPC (centromere protein C)
- CLN6 (CLN6 transmembrane ER protein)
- CLSPN (claspin)
- CNN2 (calponin 2)
- DIP2A (DIP2 acetate--CoA ligase A)
- DNMBP (dynamin binding protein)
- DNMT3A (DNA methyltransferase 3 alpha)
- DUSP2 (dual specificity phosphatase 2)
- DYNC2H1 (dynein cytoplasmic 2 heavy chain 1)
- ENTPD7 (ectonucleoside triphosphate diphosphohydrolase 7)
- EPN3 (epsin 3)
- FAM193B (family with sequence similarity 193 member B)
- FGF23 (fibroblast growth factor 23)
- GMEB1 (glucocorticoid modulatory element binding protein 1)
- GNG4 (G protein subunit gamma 4)
- GPX2 (glutathione peroxidase 2)
- GSTCD (glutathione S-transferase C-terminal domain containing)
- GUSBP3 (GUSB pseudogene 3)
- HIRA (histone cell cycle regulator)
- HPS6 (HPS6 biogenesis of lysosomal organelles complex 2 subunit 3)
- IFT140 (intraflagellar transport 140)
- IL17RA (interleukin 17 receptor A)
- KANSL1L (KAT8 regulatory NSL complex subunit 1 like)
- KCNF1 (potassium voltage-gated channel modifier subfamily F member 1)
- KLF3 (KLF transcription factor 3)
- LAMB3 (laminin subunit beta 3)
- LIG4 (DNA ligase 4)
- LOC642236
- LY6D (lymphocyte antigen 6 family member D)
- LYRM9 (LYR motif containing 9)
- METTL25B (methyltransferase like 25B)
- MICAL1 (microtubule associated monooxygenase, calponin and LIM domain containing 1)
- NDUFAF7 (NADH:ubiquinone oxidoreductase complex assembly factor 7)
- NES (nestin)
- NT5DC3 (5'-nucleotidase domain containing 3)
- OLFML2A (olfactomedin like 2A)
- OR7E47P (olfactory receptor family 7 subfamily E member 47 pseudogene)
- PCDHB3 (protocadherin beta 3)
- PCDHB8 (protocadherin beta 8)
- PHLPP1 (PH domain and leucine rich repeat protein phosphatase 1)
- PIGH (phosphatidylinositol glycan anchor biosynthesis class H)
- PIGL (phosphatidylinositol glycan anchor biosynthesis class L)
- PLD3 (phospholipase D family member 3)
- PLEKHA6 (pleckstrin homology domain containing A6)
- PNPLA6 (patatin like domain 6, lysophospholipase)
- POM121 (POM121 transmembrane nucleoporin)
- PPIP5K1 (diphosphoinositol pentakisphosphate kinase 1)
- PTDSS2 (phosphatidylserine synthase 2)
- RAB33B (RAB33B, member RAS oncogene family)
- RPAP1 (RNA polymerase II associated protein 1)
- RPL10L (ribosomal protein L10 like)
- RTL10 (retrotransposon Gag like 10)
- SIGLEC15 (sialic acid binding Ig like lectin 15)
- SKA1 (spindle and kinetochore associated complex subunit 1)
- SLC12A7 (solute carrier family 12 member 7)
- SPSB1 (splA/ryanodine receptor domain and SOCS box containing 1)
- SSBP3 (single stranded DNA binding protein 3)
- SULT4A1 (sulfotransferase family 4A member 1)
- TMA16 (translation machinery associated 16 homolog)
- TMC7 (transmembrane channel like 7)
- TMEM120B (transmembrane protein 120B)
- TMPRSS3 (transmembrane serine protease 3)
- TNFSF9 (TNF superfamily member 9)
- TNKS2 (tankyrase 2)
- TPK1 (thiamin pyrophosphokinase 1)
- TRABD (TraB domain containing)
- TRIM5 (tripartite motif containing 5)
- TRPV1 (transient receptor potential cation channel subfamily V member 1)
- TTC23 (tetratricopeptide repeat domain 23)
- TUBA3D (tubulin alpha 3d)
- USB1 (U6 snRNA biogenesis phosphodiesterase 1)
- UST (uronyl 2-sulfotransferase)
- VAX2 (ventral anterior homeobox 2)
- VGF (VGF nerve growth factor inducible)
- WDR47 (WD repeat domain 47)
- XYLT2 (xylosyltransferase 2)
- ZBED8 (zinc finger BED-type containing 8)
- ZNF652 (zinc finger protein 652)
